Gene list: CDK10 knockdown 96h HA1E
Species: Homo sapiens
Database: Enrichr library L1000 Kinase and GPCR Perturbations
Set type: genes differentially expressed after knockdown, knockout, mutation or overexpression of the named gene
Resource: https://clue.io/

Up-regulated or higher (300):
RORB MYCN ZNF407 ICE2 IGSF9B RAX KCTD15 THAP9 SOX5 C8ORF60 KLHL9 TOPBP1 TLX2 LCOR ELOA2 IFNW1 HRH4 ITGB1 CDH12 SHOX SLC1A7 NR0B2 VEGFB BTF3P11 KRT19P2
ASB4 ZNF549 DMXL1 HIVEP3 HRH2 KLF12 P2RY6 ATP1A1 JHY HDC OR2B2 SERPINI1 RBBP9 RFPL1 ACTL7B PPBPP2 AP4E1 PHC3 PKDREJ SRD5A3 VHL CNPY3 APOC3 MUC3A GAPDH
SLC9A3 ANKRD36BP2 ADH1A FSHR PSORS1C1 IRGC ADGRB3 ESRP1 GFM1 RNF32 TRPC5 OR1E1 ENTREP1 F2 KCNAB2 ANKRD40CL RNASEL DRD3 ANGEL1 ADRA1B CDK19 KCNK13 HEXA-AS1 HES2 H2BC14
MKRN3 MSTN GTF2A1 TEX41 SERPINF2 ETV2 SLIT1 PCDHB17P ALX4 ZFHX2 C1orf115 KLF17P1 IMPG2 GNGT1 AVPR1A KCNK10 TAC3 HCG9 SOX21 DHRS7 SPTB LAMB4 TRIM45 PCDH11X SNRPN
EPX LINC00588 MAGEB3 SOCS3 OR11A1 RBM17 VIPR2 OR2F2 ATP1B4 DNAJC28 REPS1 SLC39A9 AGAP2 SH3GLB1 ARHGEF15 SPATA1 TAB1 PKD1L1-AS1 HTR2C MCF2L2 ST8SIA3 XYLB VEGFA HSPB3 MAP4K3
DLGAP2 H4C13 LOC51145 PDX1 GRIA1 CBL SAP18 TBX10 ZNF711 ATAD5 LINC00328 MGC4859 MRAS RADX ZBTB7C CTRL TUT4 TSBP1 RAB9BP1 CCDC170 EPHA5 CDC34 SLC2A4 TARS2 GIMAP4
RFXAP PCDHA2 IL25 SLC5A7 CCR3 SSTR5 LGALS13 SLC6A11 ADAM30 NPBWR2 MIR622 ADM SYT12 SPI1 ZNF137P SLCO1A2 ASMTL-AS1 SUPT20H UTP14A NDUFAF5 TRIM15 P2RX2 IL17A WARS2 GAP43
RAD52 PBOV1 NAIP USP49 ZNF550 WDR25 H2BC11 GFRA2 CRYBA2 TMOD2 MATN1 HCN4 MID1IP1 BCL2 OR7A10 POU2F3 F2RL3 SPAM1 GIP LPAR4 KIF22 PDIA2 IBA57 GBX2 UCHL5
DKFZP434C153 FAM120C NDUFAF7 OR2H2 H2AC18 TIGD6 TONSL XPNPEP2 FZD3 KIAA0408 PIBF1 RO60 FCGR1A LINC01565 MASP2 LOC1720 GDF9 CDADC1 PTPRJ KCNG1 NPY2R TLL1 GLRA3 CASP5 GJA4
TRPV5 TAS2R4 ADARB1 LOC57399 RPS5 TRPM1 SMG7-AS1 OR2W1 PCDHGB6 STEEP1 MC3R SLC25A30 CRYBA1 NCF1C GIT2 MSI1 NAG18 KPNA5 BTN2A3P ST20 CDKL1 SOCS7 YEATS4 HNRNPA3P1 BMPR2
SFMBT1 SMIM8 EFNB1 INSM1 FIG4 TSPAN2 ALX3 TAS2R14 GPR32 GYPB PRO2964 POU4F3 C11orf24 ZNF141 PAX3 CRX DCLK2 MORC1 GHRH SUV39H2 TSPO2 GOLGA6A S100A12 PEX5L DGCR6L
SPACA1 ADAM18 HOXB3 CSF2RA RMDN3 TREM1 FLT1 MMP16 GRIK2 PLP1 ZNF41 KCNV2 CDH19 HCG4B GSDMB AMELX LRFN4 FGF20 AVPR2 KNOP1 FOXN3-AS2 GPR45 BPNT1 SCAND2P CST5

Down-regulated or lower (300):
IL17B QRICH1 ASIC1 EMC9 RPS3A ZNF211 H4C11 FSD1 FLVCR2 SPON2 CHST3 MYO7A PGAM1 HOXB9 SLC38A12 RPL14 SEMA4G ST3GAL6 STK25 BLTP2 SDC4 TRMT5 ARL3 PFN1 HIF1A
SIRT7 FARP1 ITSN1 RNF38 PSMB6 DBI DDX23 ALLC NEIL1 UBOX5 RARRES2 MPP2 MINAR1 SLAMF8 SCN5A RPLP1 POLL PLPPR2 ZDHHC4 KLRK1 RACK1 DAB1 FOXM1 DDAH1 MGAT1
LMO1 IRF2BP1 CCSER2 RPS29 RBM28 SAR1A KRT84 CRABP1 MYO1C ASPHD1 WDR6 RPAP1 C16orf95 ANKRD26 BAZ2B TTLL4 MAPK9 RPS13 VRK1 CDKN2A NDUFA10 GTF2E1 ASIC3 DUSP11 SEC24C
NXN SIPA1 FOXJ2 HPS6 CCN2 MYO6 PLEKHA4 NAP1L1 RIOX1 ANK1 AGFG2 PLIN3 HS1BP3 FGF3 FTSJ1 MSN NFKBIB CMPK1 KLHDC4 ADRM1 NFX1 ACBD3 TCF3 KCNH4 TSPAN4
FLJ11710 ZWINT CAPN7 COQ3 PEX14 DNAJB12 ZNF532 SCN10A CAPZB PCCA ZNF91 MAP3K4 PDIA6 IGF1R TUBB6 CALCOCO1 MT2A RPL7A PTMA TOR1A CENPM FTCD RBM25 XPNPEP3 AQP5
VIM SCGB2A1 COQ2 SLURP1 LMAN1L TMEM151B EIF3G DZIP3 ARHGEF5 HRC GRM6 POLDIP2 ALOX15B FAIM2 COX4I1 PRKAR2A TRAPPC4 NABP2 SMARCB1 AMIGO2 TIMELESS E2F1 CLCN2 NUDT7 LOC79999
POMT1 FZD7 NPTX2 CST8 TELO2 PFKFB3 DNASE2 TOP3A USP5 POLR3F DRG2 CRYBG1 ASRGL1 CD63 TRAF2 CWC25 CDC25A POU3F1 PHB2 VOPP1 SFRP4 RPL39L LIMD1 POLR2L CHRNE
PHLDB1 THEM6 UBE2N TPI1 SVIL LOC730227 PEAK1 MIOS SGPL1 KCTD2 ACAA1 ZHX3 USF2 TRPM8 SIRPG CCN1 RPS24 DDHD2 GPT PFKFB4 EXT2 DCAF11 CAMSAP1 TMEM127 PUF60
UTP11 SDHA B3GAT3 ITGA3 TACC1 CRTAP CRYM MYOC NDE1 CLTB CREB5 ASAP3 OGFOD2 SORT1 RAD54L2 LANCL2 PADI1 GOLGB1 ACADVL CASKIN2 APPBP2 GLT8D1 SGSM3 LRRFIP2 PTPA
PNPLA6 TAGLN CYP2C19 ZNF778 RPL11 FXYD6 DNAJC7 IRF2 HNF1B SEZ6L2 PRSS22 APPL2 ATG13 SAMD4A NRDC RPL30 MED8 ESYT1 PPIB ZNF771 MORF4L2 CCDC85C WAPL KRTAP5-9 HAS2
DDX50 ING1 TMF1 MRPL4 CLUHP3 TFAP4 SLC17A1 PRKCA SLC2A6 TRAV8-3 DNM1 SERPINH1 ZNF783 POPDC2 CLINT1 PGPEP1 GPR107 OTUB2 RPL9 PTGDS PLEKHO1 PLEKHM2 ECE1 KAT8 RNF123
ZNF428 EIF5B PANK2 DKKL1 PHF20L1 APOO ITCH ACTR8 ESD AASDHPPT GSTT1 PUS7 SYDE1 ARIH2 MCM2 FLRT2 GOLGA2 PKN1 NPPC SACM1L NRIP2 KIF14 DKC1 PRRG2 NRL
